trimipramine-4083
Homo sapiens, Harmonizome dataset CMAP Signatures of Differentially Expressed Genes for Small Molecules

Set type: small molecule perturbation
Association: gene-small molecule associations by differential expression of gene following small molecule perturbation
Measurement: gene expression by microarray

Increased expression (100):
- IZUMO4 (IZUMO family member 4)
- CSF1R (colony stimulating factor 1 receptor)
- BATF (basic leucine zipper ATF-like transcription factor)
- NPC1 (NPC intracellular cholesterol transporter 1)
- TMT1A (thiol methyltransferase 1A)
- TTLL1 (TTL family tubulin polyglutamylase complex subunit L1)
- MAS1 (MAS1 proto-oncogene, G protein-coupled receptor)
- SULT1E1 (sulfotransferase family 1E member 1)
- RBFOX1 (RNA binding fox-1 homolog 1)
- TRIB3 (tribbles pseudokinase 3)
- SLC28A1 (solute carrier family 28 member 1)
- CLCN6 (Cl-/H+ antiporter 6)
- ZBTB20 (zinc finger and BTB domain containing 20)
- SUGP1 (SURP and G-patch domain containing 1)
- NHLH2 (nescient helix-loop-helix 2)
- SARM1 (sterile alpha and TIR motif containing 1)
- KCNIP2 (potassium voltage-gated channel interacting protein 2)
- RIF1 (replication timing regulatory factor 1)
- EVX1 (even-skipped homeobox 1)
- POU5F1B (POU class 5 homeobox 1B)
- SPX (spexin hormone)
- COL14A1 (collagen type XIV alpha 1 chain)
- NMUR1 (neuromedin U receptor 1)
- JAG1 (jagged canonical Notch ligand 1)
- IL6 (interleukin 6)
- CEMP1 (cementum protein 1)
- SERPINB13 (serpin family B member 13)
- STX3 (syntaxin 3)
- PLA2G6 (phospholipase A2 group VI)
- MLANA (melan-A)
- CD209 (CD209 molecule)
- SIGLEC6 (sialic acid binding Ig like lectin 6)
- APOL3 (apolipoprotein L3)
- DNAJB9 (DnaJ heat shock protein family (Hsp40) member B9)
- NUPR1 (nuclear protein 1, transcriptional regulator)
- CEACAM5 (CEA cell adhesion molecule 5)
- EFR3B (EFR3 homolog B)
- B4GALT1 (beta-1,4-galactosyltransferase 1)
- STC2 (stanniocalcin 2)
- PLEKHS1 (pleckstrin homology domain containing S1)
- SLC7A11 (solute carrier family 7 member 11)
- RRAD (RRAD, Ras related glycolysis inhibitor and calcium channel regulator)
- IL12B (interleukin 12B)
- SQSTM1 (sequestosome 1)
- TRIM22 (tripartite motif containing 22)
- LPL (lipoprotein lipase)
- AQP4 (aquaporin 4)
- NPR1 (natriuretic peptide receptor 1)
- HOXD13 (homeobox D13)
- ZNF3 (zinc finger protein 3)
- FGF18 (fibroblast growth factor 18)
- NTRK2 (neurotrophic receptor tyrosine kinase 2)
- DOK2 (docking protein 2)
- SLC47A1 (solute carrier family 47 member 1)
- SLC17A2 (solute carrier family 17 member 2)
- TAAR5 (trace amine associated receptor 5)
- MMP16 (matrix metallopeptidase 16)
- PTGER3 (prostaglandin E receptor 3)
- HERPUD1 (homocysteine inducible ER protein with ubiquitin like domain 1)
- C11orf16 (chromosome 11 open reading frame 16)
- CLDN1 (claudin 1)
- ARVCF (ARVCF delta catenin family member)
- MTHFR (methylenetetrahydrofolate reductase)
- ASNS (asparagine synthetase (glutamine-hydrolyzing))
- CD6 (CD6 molecule)
- HUWE1 (HECT, UBA and WWE domain containing E3 ubiquitin protein ligase 1)
- SOS2 (SOS Ras/Rho guanine nucleotide exchange factor 2)
- CCNG2 (cyclin G2)
- SEMA6B (semaphorin 6B)
- PAX5 (paired box 5)
- ASIC4 (acid sensing ion channel subunit family member 4)
- VAX2 (ventral anterior homeobox 2)
- PTGIR (prostaglandin I2 receptor)
- CRHR2 (corticotropin releasing hormone receptor 2)
- ETV6 (ETS variant transcription factor 6)
- DNAJC3 (DnaJ heat shock protein family (Hsp40) member C3)
- FZR1 (fizzy and cell division cycle 20 related 1)
- DDIT3 (DNA damage inducible transcript 3)
- SYNE3 (spectrin repeat containing nuclear envelope family member 3)
- B9D2 (B9 domain containing 2)
- GK (glycerol kinase)
- PPARD (peroxisome proliferator activated receptor delta)
- AFDN (afadin, adherens junction formation factor)
- TBX2 (T-box transcription factor 2)
- CACNG5 (calcium voltage-gated channel auxiliary subunit gamma 5)
- ELOA2 (elongin A2)
- PML (PML nuclear body scaffold)
- NR4A2 (nuclear receptor subfamily 4 group A member 2)
- PTGS2 (prostaglandin-endoperoxide synthase 2)
- SOX21 (SRY-box transcription factor 21)
- CHAC1 (ChaC glutathione specific gamma-glutamylcyclotransferase 1)
- PNPLA2 (patatin like domain 2, triacylglycerol lipase)
- KCNAB1 (potassium voltage-gated channel subfamily A regulatory beta subunit 1)
- ATP2B3 (ATPase plasma membrane Ca2+ transporting 3)
- KCNJ13 (potassium inwardly rectifying channel subfamily J member 13)
- HNMT (histamine N-methyltransferase)
- BAIAP3 (BAI1 associated protein 3)
- PAK1 (p21 (RAC1) activated kinase 1)
- TRIM29 (tripartite motif containing 29)
- PACC1 (proton activated chloride channel 1)

Decreased expression (99):
- ACADSB (acyl-CoA dehydrogenase short/branched chain)
- ADAMTS20 (ADAM metallopeptidase with thrombospondin type 1 motif 20)
- AEN (apoptosis enhancing nuclease)
- AMDHD2 (amidohydrolase domain containing 2)
- ANP32A-IT1 (ANP32A intronic transcript 1)
- ANXA10 (annexin A10)
- ARHGEF16 (Rho guanine nucleotide exchange factor 16)
- ARR3 (arrestin 3)
- ARRB2 (arrestin beta 2)
- ARSJ (arylsulfatase family member J)
- ASB6 (ankyrin repeat and SOCS box containing 6)
- AXIN1 (axin 1)
- B4GALT2 (beta-1,4-galactosyltransferase 2)
- BCL2L2 (BCL2 like 2)
- BDH1 (3-hydroxybutyrate dehydrogenase 1)
- CAMKMT (calmodulin-lysine N-methyltransferase)
- CCDC85C (coiled-coil domain containing 85C)
- CCT6B (chaperonin containing TCP1 subunit 6B)
- CD79B (CD79b molecule)
- CENPO (centromere protein O)
- CHMP6 (charged multivesicular body protein 6)
- CNN1 (calponin 1)
- CUZD1 (CUB and zona pellucida like domains 1)
- CWF19L1 (CWF19 like cell cycle control factor 1)
- DHRS11 (dehydrogenase/reductase 11)
- E2F8 (E2F transcription factor 8)
- ENTPD5 (ectonucleoside triphosphate diphosphohydrolase 5)
- EVPL (envoplakin)
- FAM86C1P (family with sequence similarity 86 member C1, pseudogene)
- FBXO2 (F-box protein 2)
- FGL1 (fibrinogen like 1)
- GPRIN2 (G protein regulated inducer of neurite outgrowth 2)
- GRAMD1C (GRAM domain containing 1C)
- H3C7 (H3 clustered histone 7)
- H4C3 (H4 clustered histone 3)
- H4C4 (H4 clustered histone 4)
- HERC3 (HECT and RLD domain containing E3 ubiquitin protein ligase 3)
- ID1 (inhibitor of DNA binding 1)
- KANSL1L (KAT8 regulatory NSL complex subunit 1 like)
- KRT6A (keratin 6A)
- KRT86 (keratin 86)
- LHPP (phospholysine phosphohistidine inorganic pyrophosphate phosphatase)
- LMO7 (LIM domain 7)
- LOC257152
- LRP4 (LDL receptor related protein 4)
- LYPD1 (LY6/PLAUR domain containing 1)
- LZTR1 (leucine zipper like post translational regulator 1)
- MFSD6 (major facilitator superfamily domain containing 6)
- MGC12488
- MICAL1 (microtubule associated monooxygenase, calponin and LIM domain containing 1)
- MLYCD (malonyl-CoA decarboxylase)
- MMP9 (matrix metallopeptidase 9)
- MPP1 (MAGUK p55 scaffold protein 1)
- MPP3 (MAGUK p55 scaffold protein 3)
- MTCP1 (mature T cell proliferation 1)
- MUC3A (mucin 3A, cell surface associated)
- NOTCH1 (notch receptor 1)
- NPFFR1 (neuropeptide FF receptor 1)
- NT5DC3 (5'-nucleotidase domain containing 3)
- PADI1 (peptidyl arginine deiminase 1)
- PALMD (palmdelphin)
- PLBD1 (phospholipase B domain containing 1)
- PLCG2 (phospholipase C gamma 2)
- PLEKHA2 (pleckstrin homology domain containing A2)
- PLEKHG6 (pleckstrin homology and RhoGEF domain containing G6)
- PLPP3 (phospholipid phosphatase 3)
- POLR1B (RNA polymerase I subunit B)
- POLR1G (RNA polymerase I subunit G)
- POM121 (POM121 transmembrane nucleoporin)
- PRR15L (proline rich 15 like)
- RHBDF2 (rhomboid 5 homolog 2)
- RHOBTB2 (Rho related BTB domain containing 2)
- RHPN1-AS1 (RHPN1 antisense RNA 1)
- RRS1 (regulator of ribosome synthesis 1)
- SAYSD1 (SAYSVFN motif domain containing 1)
- SCUBE3 (signal peptide, CUB domain and EGF like domain containing 3)
- SDF2 (stromal cell derived factor 2)
- SEC14L2 (SEC14 like lipid binding 2)
- SH3TC2 (SH3 domain and tetratricopeptide repeats 2)
- SLC4A8 (solute carrier family 4 member 8)
- SLITRK5 (SLIT and NTRK like family member 5)
- SLN (sarcolipin)
- SP140L (SP140 like nuclear body protein)
- SSTR4 (somatostatin receptor 4)
- ST3GAL5 (ST3 beta-galactoside alpha-2,3-sialyltransferase 5)
- STAG3L4 (STAG3 cohesin complex component like 4 (pseudogene))
- STEAP4 (STEAP4 metalloreductase)
- TASL (TLR adaptor interacting with endolysosomal SLC15A4)
- TUBA3C (tubulin alpha 3c)
- TUBG2 (tubulin gamma 2)
- TUT1 (terminal uridylyl transferase 1, U6 snRNA-specific)
- WDR18 (WD repeat domain 18)
- XRCC3 (X-ray repair cross complementing 3)
- ZBTB6 (zinc finger and BTB domain containing 6)
- ZNF268 (zinc finger protein 268)
- ZNF528 (zinc finger protein 528)
- ZNF76 (zinc finger protein 76)
- ZNF768 (zinc finger protein 768)
- ZW10 (zw10 kinetochore protein)
